Gene set: AA-36-YV45_10uM
Species: Homo sapiens
Database: Harmonizome dataset NIBR DRUG-seq U2OS MoA Box Gene Expression Profiles
Description: Dose=10uM, 5-Nitrosalicylaldehyde, Glucose-6-phosphatase Inhibitors targeting G6PC (Novartis, 66808)
Link: https://pubchem.ncbi.nlm.nih.gov/compound/66808
Set type: drug perturbation
Association: gene-drug perturbation associations by differential expression of gene following drug perturbation
Measurement: gene expression by RNA-seq

Decreased expression (4):
- RPS7 (ribosomal protein S7)
- MID1IP1 (MID1 interacting protein 1)
- SENP5 (SUMO specific peptidase 5)
- APLP1 (amyloid beta precursor like protein 1)
